Gene list: Transcriptome Sequencing Embryos GSE125748 1
Species: Mus musculus
Database: Enrichr library RNAseq Automatic GEO Signatures Mouse
Study: GSE125748
Set type: genes differentially expressed between conditions of a GEO RNA-seq study

Up-regulated or higher (250):
Abcb10 Abcc2 Acaa2 Acp5 Acsl1 Actn1 Aftph AI464131 Aldh18a1 Aldh2 Amn Ang Ankrd33b Apoe Por Arhgap1 Arhgap17 Asah1 Atp11a Atp1a1 Atp1b1 Atp6v0a1 Atp6v1b2 Bag2 BC025446
Bend4 Bex3 Blvra Cdh3 Cers2 Cgn Chp1 Cib1 Cited1 Clcn5 Clic4 Clic5 Cltc Cnppd1 Cobll1 Cotl1 Ctsb Ctsl Ctsz Cyp2s1 Daam1 Degs1 Dgat2 Dhrs11 Dram1
Dsg2 Ehd1 Elovl1 Epb41l1 Ephx2 Ezr Fam110c Fam171a1 Fam76a Fgb Fgfr3 Fgfr4 Fkbp15 Folr1 Ftl1 Gab1 Gabarapl1 Gata4 Gcnt2 Gcsh Gdi2 Gga2 Ggta1 Ghitm Glg1
Glrx Glyctk Gnpda1 Gns Gpat3 Gpsm2 Greb1l Gucd1 Hkdc1 Hmg20b Cpd Hook2 Id1 Id2 Igf2 Jup Kctd10 Kdelr1 Kdelr2 Keap1 Krt18 Lamp1 Lasp1 Lect2 Lgmn
Lima1 Lpar1 Lpgat1 Lpin2 Lrpap1 Lxn Macroh2a1 Mafk Mageb16 Man2b2 Mapkapk2 Mex3b Mfsd1 Mfsd12 Mia2 Minpp1 Mospd1 Mov10 Mras Mtmr11 Myo18a Myo6 Myo7a N4bp2 Nans
Napa Ndel1 Nectin2 Nedd9 Nid2 Nol4l Npc1 Npc2 Nptn Obsl1 Osbpl6 Osbpl9 Palm3 Papss1 Patj Pbk Pcbd1 Pced1b Pcyox1 Pdcd4 Pdlim1 Pdpn Phf2 Phldb2 Pip5k1c
Pitx2 Pla2g12b Plekha6 Pnma5 Poglut3 Polg Ppfibp1 Prep Prkch Pttg1ip Pwwp2b Pxk Rab11fip5 Rab5c Rassf3 Rbbp7 Rbm47 Rbms2 Rec8 Reep6 Renbp Rhou Rin2 Rmc1 Rnase4
Rreb1 S100a10 Sack1h Scpep1 Sdc4 Sema4b Serinc5 Sertad2 Sgpl1 Sh3bp5 Sh3d19 Sh3glb1 Sh3tc1 Shmt1 Sidt2 Sigirr Slc16a13 Slc16a6 Slc25a4 Slc31a1 Slc35b3 Slc35c1 Slc37a1 Slc38a7 Slc39a8
Slc4a2 Slc7a8 Slc7a9 Snx2 Snx3 Snx30 Snx9 Soat1 Spag9 Srpra Stard10 Stat3 Stx7 Tacstd2 Tbc1d15 Tbl2 Tceal9 Tcn2 Tdrp Tead3 Tmem125 Tmem259 Tmem79 Tmem97 Tmprss2
Tnfrsf1a Tnrc18 Tom1 Tpcn1 Trap1a Tsc22d1 Tspan9 Tuba1c Twf1 Uaca Ubald2 Ubiad1 Uso1 Usp1 Usp3 Vamp8 Vkorc1 Vmp1 Vps26a Washc2 Xbp1 Xylb Zc3hav1 Zfp516 Znrf2

Down-regulated or lower (250):
Zfp664, Rrp12, Arnt2, Ncs1, Bmerb1, Bcl11a, Prdm15, Zfp704, Larp7, Hmgn3, Cbx5, Casp3, Wasf3, Phip, Lamb2, Pdzd4, Syt11, Zfp512, Kif5c, Hs6st2, Serbp1, Crmp1, Pde5a, Rere, Dclk1,
FUT10, Faah, Gli3, 1700013H16Rik, Pim2, Fam131b, Rarg, Myrf, Cnksr3, Lpar4, Sbk1, Nhs, Snrpn, Zik1, Dtx1, Nptx2, Arhgap32, Plxna3, Zmynd8, Elavl3, Clip3, Lsm14b, Mns1, Pde3b, Tor3a,
Hmga1, Zcchc18, Armcx2, Zic2, Evc2, Frmd5, Sox11, Rhobtb3, Unc5a, Gclc, Tet1, Gap43, Eps15, Pou5f1, Mapk8ip2, Zfp946, Map7d3, Syt7, Kansl3, Rragd, Vrtn, Pclaf, Arl6, Cxcl12, Foxp1,
Tcfl5, Ssbp2, Rims3, Ralgps2, D430019H16Rik, Tmod2, Celf4, Sort1, Chn1, Tdrd3, Zfp266, Limd2, Slc35d3, Moxd1, Tnrc6c, Rapgef5, Marcks, Adgrl1, Cux1, Elovl4, Prps1, Zfp334, Ift80, Cripto, Cacng7,
Khdrbs3, Mid1ip1, Phc1, Seh1l, Arid1a, Spry1, Adar, Lrp11, Srl, Kdm5b, Dek, AF529169, Plxnb1, Arrb1, Stk39, Zic5, Celsr2, Hnrnpab, BC067074, Bicd1, Scamp1, Tro, Ankrd6, Fabp5, Dpysl5,
Maml3, Usp28, Psip1, Rcor2, Mtcl3, Fzd2, Sinhcaf, Ubr7, Heph, Plch1, Atf7ip, Armcx4, Cdca7l, Tubb4a, Zfp993, Usf1, Arhgef19, Gabrb3, Arl4c, Mal2, Tub, Map2, Arhgef15, Rab25, Mpdz,
Zc4h2, Qser1, Stmn2, Dnmt3b, Eif1ax, Dpysl2, Eif4g2, Flna, Ccdc8, Cdk2ap1, Gdf1, Ndn, Zfp608, Cyfip2, Lin28b, Ahi1, Zc3h7b, Ric3, Gm38393, Pcolce2, Fsd1, Faxc, Pou3f1, Mcf2, Tk1,
Coro1a, Pphln1, Foxd3, Ptch2, Kif5a, Slc1a3, Sephs1, Grik5, Cmah, Creb1, Stxbp6, Klk8, Zmiz1, Igf1r, Marcksl1, Syne2, Cpe, Rnf144a, Setd7, Sema6a, Rragb, Magel2, Pbx1, Pten, Nup210,
Zcchc14, Gjc1, Ide, Slc16a2, Zfp36l2, Evc, Myo5a, Smarcc1, Myh10, Phf6, Zfp219, Ro60, G3bp2, Usp44, Zfp422, Rspo1, Gprc5b, Nrxn2, Ints10, Cntnap2, Msi1, Hdgfl3, Raver2, Zfp521, Tlcd3b,
Pde4b, Zbtb8a, Dnmt3a, Slc7a3, Lgi2, Dock11, Ipo5, Grik3, Mmp25, Zfp423, Sms, Efnb3, Zmym3, Fam171a2, Slain1, Bend3, Septin6, Rcc2, Msantd3, Prps2, Rps6ka2, Kdm2b, Lrch2, Gpsm1, Adam23
